Gene set: BRD-A18411371_2-[(chloroacetyl)(3-chlorophenyl)amino]-N-cyclohexyl-2-(4-methoxyphenyl)acetamide_VCAP_6.0_h_10.0_um
Species: Homo sapiens
Database: Harmonizome dataset LINCS L1000 CMAP Signatures of Differentially Expressed Genes for Small Molecules
Set type: small molecule perturbation
Association: gene-small molecule associations by differential expression of gene following small molecule perturbation
Measurement: gene expression by L1000 assay

Increased expression (91):
CDKN1A HSPH1 MARCKS CSRP1 FOSL2 IDI1 VEGFA MBNL2 BNIP3 MT1F ZFP36 VCAM1 ALDOA HMOX1 IGKV4-1 INSIG1 PFKFB3 VGLL4 CYP1B1 HSPD1 PPP1R15A CEMIP2 DHCR7 EPHA3 HILPDA
HLA-DQA1 DDX3Y TNFAIP3 TXNRD1 DNAJB1 MT1G ATF3 DDIT4 ME1 COL11A1 FAM13A 1060P11.3 AKR1C1 GCLM OSER1 FDPS KLHL24 CRISPLD2 LDLR JUNB GLUL SRSF7 SQLE ADM FDFT1
EDNRB HSPA8 ZFP36L1 NEAT1 JUN SCD SOX9 FOXO3 RHOB SQSTM1 LSS KDM3A LRRC15 HSP90AA1 HSPA2 TXN BHLHE40 MT1X GPM6B JMJD6 MXI1 ALDOC MSMO1 FADS1 AKR1C2
TGFBI HSPA6 JUND HMGCS1 CXCL8 IER5 SLC7A11 LPIN1 P4HA1 PLOD2 ADIRF DUSP5 HSPA1A RNMT NR1D2 IGKC

Decreased expression (35):
- ARMCX2 (armadillo repeat containing X-linked 2)
- ADCY1 (adenylate cyclase 1)
- GPER1 (G protein-coupled estrogen receptor 1)
- CTSG (cathepsin G)
- HPGD (15-hydroxyprostaglandin dehydrogenase)
- EFEMP1 (EGF-like fibulin extracellular matrix protein 1)
- ASRGL1 (asparaginase and isoaspartyl peptidase 1)
- DEGS1 (delta 4-desaturase, sphingolipid 1)
- JAG1 (jagged canonical Notch ligand 1)
- MLPH (melanophilin)
- GATA2 (GATA binding protein 2)
- CILP (cartilage intermediate layer protein)
- PEG10 (paternally expressed 10)
- XIST (X inactive specific transcript)
- BTBD3 (BTB domain containing 3)
- IRS1 (insulin receptor substrate 1)
- ISG15 (ISG15 ubiquitin like modifier)
- LEF1 (lymphoid enhancer binding factor 1)
- TNNC1 (troponin C1, slow skeletal and cardiac type)
- AGR2 (anterior gradient 2, protein disulphide isomerase family member)
- RGS13 (regulator of G protein signaling 13)
- DKK1 (dickkopf Wnt signaling pathway inhibitor 1)
- PTPRC (protein tyrosine phosphatase receptor type C)
- OPN3 (opsin 3)
- MAP2K6 (mitogen-activated protein kinase kinase 6)
- PLAC8 (placenta associated 8)
- MYC (MYC proto-oncogene, bHLH transcription factor)
- PRKCD (protein kinase C delta)
- CTSH (cathepsin H)
- CA12 (carbonic anhydrase 12)
- GLRX (glutaredoxin)
- MAOA (monoamine oxidase A)
- ITPR1 (inositol 1,4,5-trisphosphate receptor type 1)
- HOPX (HOP homeobox)
- FABP5 (fatty acid binding protein 5)
